terfenadine
Homo sapiens, DSigDB

Evidence: expression signature from Connectivity Map microarrays

Down in HL60 cells (5):
PRTN3, RRS1, S100A8, LGR4, CCR2

Up in HL60 cells (60):
- ANXA2 (annexin A2)
- BCL3 (BCL3 transcription coactivator)
- C3AR1 (complement C3a receptor 1)
- CCL3 (C-C motif chemokine ligand 3)
- CCL3L1 (C-C motif chemokine ligand 3 like 1)
- CCL3L3 (C-C motif chemokine ligand 3 like 3)
- CCL4 (C-C motif chemokine ligand 4)
- CCNG2 (cyclin G2)
- CD83 (CD83 molecule)
- CXCL8 (C-X-C motif chemokine ligand 8)
- EIF2AK2 (eukaryotic translation initiation factor 2 alpha kinase 2)
- EMP1 (epithelial membrane protein 1)
- ENPP2 (ectonucleotide pyrophosphatase/phosphodiesterase 2)
- FTH1 (ferritin heavy chain 1)
- FTH1P5 (ferritin heavy chain 1 pseudogene 5)
- GADD45B (growth arrest and DNA damage inducible beta)
- GBP2 (guanylate binding protein 2)
- GPNMB (glycoprotein nmb)
- HERC5 (HECT and RLD domain containing E3 ubiquitin protein ligase 5)
- IER3 (immediate early response 3)
- IFI16 (interferon gamma inducible protein 16)
- IFI44 (interferon induced protein 44)
- IFI6 (interferon alpha inducible protein 6)
- IFIH1 (interferon induced with helicase C domain 1)
- IFIT1 (interferon induced protein with tetratricopeptide repeats 1)
- IFIT2 (interferon induced protein with tetratricopeptide repeats 2)
- IFIT3 (interferon induced protein with tetratricopeptide repeats 3)
- IFIT5 (interferon induced protein with tetratricopeptide repeats 5)
- IL1RN (interleukin 1 receptor antagonist)
- IL24 (interleukin 24)
- INHBA (inhibin subunit beta A)
- INSIG1 (insulin induced gene 1)
- IRF7 (interferon regulatory factor 7)
- IRF9 (interferon regulatory factor 9)
- ISG15 (ISG15 ubiquitin like modifier)
- KYNU (kynureninase)
- LGALS3 (galectin 3)
- MAFF (MAF bZIP transcription factor F)
- ME1 (malic enzyme 1)
- MX1 (MX dynamin like GTPase 1)
- MX2 (MX dynamin like GTPase 2)
- NEU1 (neuraminidase 1)
- NFKBIA (NFKB inhibitor alpha)
- OAS1 (2'-5'-oligoadenylate synthetase 1)
- PDGFA (platelet derived growth factor subunit A)
- PLSCR1 (phospholipid scramblase 1)
- PTGER4 (prostaglandin E receptor 4)
- RGS1 (regulator of G protein signaling 1)
- RGS2 (regulator of G protein signaling 2)
- RIGI (RNA sensor RIG-I)
- SAT1 (spermidine/spermine N1-acetyltransferase 1)
- SEC24D (SEC24 homolog D, COPII component)
- SGK1 (serum/glucocorticoid regulated kinase 1)
- SP110 (SP110 nuclear body protein)
- SPP1 (secreted phosphoprotein 1)
- SQSTM1 (sequestosome 1)
- STAT1 (signal transducer and activator of transcription 1)
- TNFAIP6 (TNF alpha induced protein 6)
- TRIM22 (tripartite motif containing 22)
- XAF1 (XIAP associated factor 1)

Down in MCF7 cells (4):
HELLS, TRMT2B, KLHL27, CCNE2

Up in MCF7 cells (184):
DLX2, H2AC7, H4C8, H4C2, INSIG1, MAP1B, SNHG17, MIR22, EGR2, DDIT3, BTG1, H2BC4, CLCN6, HMGCS1, H2BC10, FAM117A, SQSTM1, CEBPB, BRD2, ANXA1, H2AC18, AKIP1, EGR3, IRS2, H4C14,
IER2, RELB, ETS2, ELF3, NR4A1, H2AC12, NR4A3, H4C3, SLCO4C1, NR4A2, CCNG2, ARC, KDM6B, BCL3, TRIB1, TRIB3, OASL, MT1H, LTB, H3C6, ASNS, MT2A, HBP1, NCALD, DUSP5,
EFNA1, KLF6, GADD45A, H3C8, PMAIP1, H2BC7, NUAK2, MT1X, BIRC3, TRIM2, H4C1, SPRY4, PNRC1, TGIF1, H2AC8, EGR4, MAFF, PRSS22, NFKBIA, H2BC6, H2AC4, SAT1, ATF3, H2BC11, FOXO3,
DDIT4, BCL6, H3C12, IFIT1, JUN, EPHA2, SMIM7, H4C15, HMGCR, ZFP36, IER5, PPP1R15A, ZNF165, TNFAIP3, H3C2, KLF4, FOSB, H3C7, TSC22D3, MT1P3, IRF1, CYP1A1, KLF10, FOS, GADD45B,
EIF2AK3, H3C11, SLC30A1, RHOB, MAP1LC3B, LIF, H2BC21, KLHL24, H2BC8, ETV5, ISG20, INHBE, MSMO1, CGA, RND1, HBEGF, TXNIP, PI4K2A, HES1, H2BC17, H4C6, ZBTB10, HERPUD1, ATF4, H2AC19,
GABARAPL1, H3C1, LDLR, BHLHE40, MT1F, GABARAPL3, SOX9, CYP1B1, HSD17B7, H2AC16, EGR1, H4C9, SQLE, DUSP1, H4C4, CHAC1, SLC7A11, H4C13, H2AC17, JUNB, H2AC11, H4C12, CLK1, IER3, H2AC13,
DUSP4, H4C11, VEGFA, FOSL1, FZD7, MT1G, MVD, H2AC15, NFIL3, MIR22HG, RCAN1, GDF15, H3C10, TNFRSF10B, H4C16, H3C4, TIPARP, CCNL1, HMOX1, PHLDA1, ICAM1, RGS2, DNAJB9, CD55, GEM,
NUPR1, MT1HL1, H1-2, AREG, LPIN1, KLF2, NEU1, H3C3, H4C5
